Gene list: LJP005 PC3 24H-radicicol-3.33
Species: Homo sapiens
Database: Enrichr library LINCS L1000 Chem Pert
Set type: genes differentially expressed after treatment with a drug or compound
Resource: https://clue.io/

Up-regulated or higher (87):
- ABCC1 (ATP binding cassette subfamily C member 1 (ABCC1 blood group))
- ABCC4 (ATP binding cassette subfamily C member 4 (PEL blood group))
- ABL1 (ABL proto-oncogene 1, non-receptor tyrosine kinase)
- ADCY9 (adenylate cyclase 9)
- ADGRA3 (adhesion G protein-coupled receptor A3)
- AHSA1 (activator of HSP90 ATPase activity 1)
- ASS1 (argininosuccinate synthase 1)
- AURKA (aurora kinase A)
- AXIN1 (axin 1)
- BAG3 (BAG cochaperone 3)
- CD163 (CD163 molecule)
- CD55 (CD55 molecule (Cromer blood group))
- CEMIP2 (cell migration inducing hyaluronidase 2)
- CFD (complement factor D)
- CHORDC1 (cysteine and histidine rich domain containing 1)
- CSNK1E (casein kinase 1 epsilon)
- CUX1 (cut like homeobox 1)
- CXCL12 (C-X-C motif chemokine ligand 12)
- CXCL13 (C-X-C motif chemokine ligand 13)
- DDIT4 (DNA damage inducible transcript 4)
- DNAJA1 (DnaJ heat shock protein family (Hsp40) member A1)
- DNAJB1 (DnaJ heat shock protein family (Hsp40) member B1)
- DSP (desmoplakin)
- EFEMP1 (EGF-like fibulin extracellular matrix protein 1)
- EGF (epidermal growth factor)
- FAM171A1 (family with sequence similarity 171 member A1)
- FLNB (filamin B)
- FLRT2 (fibronectin leucine rich transmembrane protein 2)
- FOXC1 (forkhead box C1)
- FOXJ3 (forkhead box J3)
- FOXO1 (forkhead box O1)
- FXR1 (FMR1 autosomal homolog 1)
- GAB2 (GRB2 associated binding protein 2)
- GAS1 (growth arrest specific 1)
- GAS6 (growth arrest specific 6)
- GATA3 (GATA binding protein 3)
- GLUL (glutamate-ammonia ligase)
- GNA15 (G protein subunit alpha 15)
- GREB1 (growth regulating estrogen receptor binding 1)
- HLA-DPA1 (major histocompatibility complex, class II, DP alpha 1)
- HLA-E (major histocompatibility complex, class I, E)
- HMOX1 (heme oxygenase 1)
- HSPA1A (heat shock protein family A (Hsp70) member 1A)
- HSPA5 (heat shock protein family A (Hsp70) member 5)
- HSPA6 (heat shock protein family A (Hsp70) member 6)
- HSPA8 (heat shock protein family A (Hsp70) member 8)
- HSPB8 (heat shock protein family B (small) member 8)
- HSPE1 (heat shock protein family E (Hsp10) member 1)
- HSPH1 (heat shock protein family H (Hsp110) member 1)
- KDM2A (lysine demethylase 2A)
- KLHL21 (kelch like family member 21)
- KRT14 (keratin 14)
- LAPTM5 (lysosomal protein transmembrane 5)
- MAML1 (mastermind like transcriptional coactivator 1)
- MAST4 (microtubule associated serine/threonine kinase family member 4)
- MFAP5 (microfibril associated protein 5)
- MT1E (metallothionein 1E)
- MTUS1 (microtubule associated scaffold protein 1)
- NACA (nascent polypeptide associated complex subunit alpha)
- NR2F2 (nuclear receptor subfamily 2 group F member 2)
- NUP98 (nucleoporin 98 and 96 precursor)
- NXN (nucleoredoxin)
- P3H2 (prolyl 3-hydroxylase 2)
- P4HA2 (prolyl 4-hydroxylase subunit alpha 2)
- PDGFRL (platelet derived growth factor receptor like)
- PLA2G2A (phospholipase A2 group IIA)
- PMP22 (peripheral myelin protein 22)
- PTX3 (pentraxin 3)
- QKI (QKI, KH domain containing RNA binding)
- RAPGEF2 (Rap guanine nucleotide exchange factor 2)
- SERPINA5 (serpin family A member 5)
- SERPINH1 (serpin family H member 1)
- SLC19A2 (solute carrier family 19 member 2)
- SLC39A14 (solute carrier family 39 member 14)
- SLC5A3 (solute carrier family 5 member 3)
- SLC7A1 (solute carrier family 7 member 1)
- SPR (sepiapterin reductase)
- TBC1D4 (TBC1 domain family member 4)
- TENT5A (terminal nucleotidyltransferase 5A)
- TGFBR3 (transforming growth factor beta receptor 3)
- TIMM22 (translocase of inner mitochondrial membrane 22)
- TLE4 (TLE family member 4, transcriptional corepressor)
- TLK2 (tousled like kinase 2)
- TSPYL5 (TSPY like 5)
- UGDH (UDP-glucose 6-dehydrogenase)
- WT1 (WT1 transcription factor)
- ZDHHC6 (zDHHC palmitoyltransferase 6)

Down-regulated or lower (77):
- ALDH1A3 (aldehyde dehydrogenase 1 family member A3)
- ANXA1 (annexin A1)
- ANXA4 (annexin A4)
- ARL4C (ARF like GTPase 4C)
- CAMK2N1 (calcium/calmodulin dependent protein kinase II inhibitor 1)
- CCDC85B (coiled-coil domain containing 85B)
- CCNE2 (cyclin E2)
- CD24 (CD24 molecule)
- CD44 (CD44 molecule (IN blood group))
- CD47 (CD47 molecule)
- CDC45 (cell division cycle 45)
- CDK1 (cyclin dependent kinase 1)
- CDKN2C (cyclin dependent kinase inhibitor 2C)
- CEACAM5 (CEA cell adhesion molecule 5)
- CENPU (centromere protein U)
- DDB2 (damage specific DNA binding protein 2)
- DHFR (dihydrofolate reductase)
- DKK3 (dickkopf Wnt signaling pathway inhibitor 3)
- DTL (denticleless E3 ubiquitin protein ligase adapter)
- E2F2 (E2F transcription factor 2)
- ETV1 (ETS variant transcription factor 1)
- F2R (coagulation factor II thrombin receptor)
- FOXF1 (forkhead box F1)
- G0S2 (G0/G1 switch 2)
- GGH (gamma-glutamyl hydrolase)
- GINS1 (GINS complex subunit 1)
- GINS2 (GINS complex subunit 2)
- GPR37 (G protein-coupled receptor 37)
- GREM1 (gremlin 1, DAN family BMP antagonist)
- H2BC5 (H2B clustered histone 5)
- HES1 (hes family bHLH transcription factor 1)
- HMGA2 (high mobility group AT-hook 2)
- HNMT (histamine N-methyltransferase)
- IL1B (interleukin 1 beta)
- INPP4B (inositol polyphosphate-4-phosphatase type II B)
- KRT23 (keratin 23)
- LOC728855
- MANSC1 (MANSC domain containing 1)
- MCM2 (minichromosome maintenance complex component 2)
- MCM3 (minichromosome maintenance complex component 3)
- MCM5 (minichromosome maintenance complex component 5)
- MCM6 (minichromosome maintenance complex component 6)
- MCM7 (minichromosome maintenance complex component 7)
- MCUB (mitochondrial calcium uniporter dominant negative subunit beta)
- MMP1 (matrix metallopeptidase 1)
- MMP7 (matrix metallopeptidase 7)
- NCK1 (NCK adaptor protein 1)
- NOL3 (nucleolar protein 3)
- NUP210 (nucleoporin 210)
- PBX1 (PBX homeobox 1)
- PCCB (propionyl-CoA carboxylase subunit beta)
- PCNA (proliferating cell nuclear antigen)
- PLAU (plasminogen activator, urokinase)
- PLCB4 (phospholipase C beta 4)
- POLD4 (DNA polymerase delta 4, accessory subunit)
- POLE2 (DNA polymerase epsilon 2, accessory subunit)
- PPOX (protoporphyrinogen oxidase)
- PRIM1 (DNA primase subunit 1)
- RBP1 (retinol binding protein 1)
- REEP1 (receptor accessory protein 1)
- RFC2 (replication factor C subunit 2)
- RFC4 (replication factor C subunit 4)
- RNASEH2A (ribonuclease H2 subunit A)
- SERPINE2 (serpin family E member 2)
- SH3BGRL (SH3 domain binding glutamate rich protein like)
- SPP1 (secreted phosphoprotein 1)
- SYNGR3 (synaptogyrin 3)
- TF (transferrin)
- TIAM1 (TIAM Rac1 associated GEF 1)
- TMEM158 (transmembrane protein 158)
- TPD52 (tumor protein D52)
- TSPAN5 (tetraspanin 5)
- TUBA1A (tubulin alpha 1a)
- UCP2 (uncoupling protein 2)
- VTCN1 (V-set domain containing T cell activation inhibitor 1)
- WWTR1 (WW domain containing transcription regulator 1)
- ZFP36L1 (ZFP36 like 1 zinc finger CCCH-type)
